Screen: Cell-essential genes in OCI-AML-3
Species: Homo sapiens
Database: BioGRID ORCS
Description: The Wang et al., 2017 library contains the Wang et al., 2015 library + a sub-library targeting 497 additional protein-coding genes
Cells: OCI-AML-3 (Acute Myeloid Leukemia Cell Line)
Setup: Timecourse, 14 Doublings
Phenotype: cell proliferation
Library: Focused Ras Synthetic Lethal Human CRISPR Knockout Library (CRISPRn, knockout, Cas9)
Format: Pool, negative selection
Genes scored: 18663
Analysis: Log2 Fold Change (L2FC)
Hit criterion: Score.1 (CRISPR Score (CS)) < -1.0
Study: Wang T (2017), PMID 28162770

Hits (2145):
TXNL4A, CEBPA, RPL15, AIRIM, ATP6V0C, RPP21, H3C15, H3C14, DBR1, XPO1, GMPPB, PSMG3, ATP2A2, CCT2, RUVBL1, ALG2, EEF1A1, DYNC1H1, H2AC18, H2AC19, RUVBL2, EIF3G, GPN2, RPL32, TSEN34,
DNM2, MRPL57, RUNX2, ATP6V1A, DDI2, LRR1, SSU72, HSD17B10, MYC, H3C13, MDN1, AFG2B, MARS2, GAPDH, RFC2, RPS8, ALDOA, CKAP5, CHAF1A, EEF2, RPS19, MRPS16, RPL13, PRMT5, NCBP2,
RPL11, NDUFAF3, SPI1, GOLGA6L1, RPL8, CFAP298, WNK1, SRSF1, CDC45, BUB3, NELFB, POLR2J3, NUP160, VARS1, TRMT112, DAD1, RABGGTA, DHX33, SNRPF, ZBTB11, WDR1, CDK6, YARS2, HNRNPU, RPL9,
PRMT1, RRM2, HSPE1, NAA25, H2BC21, RPL36, RPS4X, POLR2L, MVD, VPS25, ARMC7, SPTLC2, MAU2, SEPHS2, RPL23A, RRM1, PPCDC, VPS28, HARS1, DDX49, PSMA7, UTP23, MYB, RPL37A, EXOSC6,
HAUS7, RPS7, USP32, KIF11, RPS27A, PTPMT1, PGK1, SF3A1, NDUFA1, TUBB, RPS3A, SF3B5, MRPL41, RAN, RPL18A, RACK1, DPAGT1, IRF2BP2, HSPA5, RCC1, DOLK, POLR3H, PDCD2, PREX1, TP53RK,
RPLP0, COA5, UBL5, NOB1, U2AF2, DDX56, QARS1, SF3B3, EXOSC4, PRPF38B, H4C14, H4C15, NCAPH2, POLR2J, NSMCE3, PTMA, PFAS, NDUFB6, PSMD6, WDR43, GINS2, TFRC, RPL38, DHX15, PET117,
ETS2, ERCC2, RPL5, RPL18, CCNH, MRPL20, NCAPD2, SAE1, RPS15, PMVK, PPP2CA, SKIC8, ATP5F1D, PRIM1, EEFSEC, SEPSECS, ESPL1, RAD9A, UBE2A, POLR1B, ATP6V1F, UMPS, RPL14, GNG5, CENPW,
PIK3R5, SHQ1, NRDE2, MED1, DNLZ, PELP1, RPL23, CITED2, SEC13, PHF5A, HEMK2, CBFB, CCNA2, EIF6, SMC3, ENO1, UTP20, CENPM, SMC1A, KDM5C, IARS1, ZEB2, CPSF1, CAD, RPS3,
FARSA, RPS9, PUF60, COQ4, RPL12, BUD23, TPI1, POLG2, RNF113A, CERS2, LARS2, PCF11, RAD51D, TAF6, RPS28, COQ2, HDAC3, CDC16, TRPM7, TONSL, SMARCA5, LRPPRC, TANGO6, CIAO1, ELL,
PRPF8, PCNA, WASHC1, DTYMK, DHODH, POLA2, ATP6V1G1, AHRR, SF3A2, MED12, UTP4, SEC61A1, WDR74, NUP188, ARL2, PSMC3, RPS29, COPB2, EIF4G1, PFN1, POLR2C, SARS2, DHFR, MRPL43, EMG1,
NPIPA1, NUP98, WDR77, U2AF1, TELO2, PMF1, STK11, IMP3, SLC25A1, POLA1, ANAPC11, CENATAC, PPP4C, EIF5, SNRPD1, RPS17, DDX23, SNAPC5, SRSF2, RPL35A, POLR2I, CCT6A, RPL10, TYMS, NKAP,
VCP, NOP16, RAF1, NPLOC4, OGT, GRPEL1, ZNG1C, ZNG1E, TUT1, EMC7, ISCA2, MCM7, NDOR1, BUB1B, SOD1, PSMB3, COX17, IRF2, SMC5, INTS3, RPS18, CDC123, MED11, ECD, H3-3A,
POLR2J2, TSR2, MCM3, RPS15A, ETF1, TBCA, RPS6, TUBGCP2, XRCC3, PAK1IP1, NOP58, RBM14, RBM14-RBM4, RPS11, TBCC, DKC1, KAT8, NARS1, FKBPL, KAT5, TARS2, MED14, SS18L2, RCC1L, HAPSTR1,
FARSB, USP5, FIP1L1, NUP43, LAS1L, EIF3B, MED16, MRPL9, ACO2, RNGTT, RPL27A, RPL6, H2BC18, EIF1AX, RPL3, CCT4, YARS1, POLR2G, PREB, ZNF574, TRAPPC1, MRPS11, GNB1, TERT, MRPS27,
PDCL, EIF4A3, PRIM2, ADSL, MPHOSPH10, NAMPT, NDUFB4, PTAR1, CDT1, NRAS, MRPS25, CCND3, TRIM24, FXN, SEC22B, KPNB1, AARS2, ATP1A1, RTEL1, CDC20, MEN1, TIMELESS, WDR4, RPL30, UTP3,
MDH2, SLC30A9, SNAPC4, EIF3D, NPIPB5, PSMD14, ISG20L2, PSMC5, TERF2, CYCS, RPS23, PELO, GFER, POLD2, PSMB7, NAT10, PSMB4, PSMD11, RPS10, RPS16, SMU1, MCM2, DDX27, PRPF4, SNUPN,
ZNF622, ADSS2, ARHGAP45, CDK1, DCAF7, SPC24, FDPS, GRWD1, NUBP1, TEDC1, PSMD2, MEIS1, PRPF31, MRPL4, DDX46, SNRNP200, ATP6AP1, GCLC, UBA1, GOLGA8O, CCT3, HNRNPA2B1, MAD2L2, DAP3, PPP1R11,
TRMT61A, ELP6, EIF2S3, KIF18B, RHOG, SHMT2, IPPK, RARS1, CDK9, UHRF1, OGDH, POLR2D, PPAT, PRPF6, GFPT1, NOC2L, ACTR8, POLR1G, DONSON, GOLGA8N, ZNG1F, TOE1, PPIL2, QRSL1, RFC3,
NOL10, RFC5, EIF2B5, TTI1, ZNHIT2, MRPS18B, SPDYE5, SDAD1, PRKAA1, SFPQ, SMC2, PPP2R1A, DPH1, UQCRC2, RPP40, SYNCRIP, RANBP3, RRS1, TCF3, PHB2, SUZ12, PSMD3, CSE1L, H2AC13, NDUFA2,
TSLIG1, UTP6, NUP62, NUP88, TRRAP, MED30, FBXW11, NOP9, RPL7A, PKM, SHOC2, KMT2A, USP39, AQR, PRELID1, METTL3, H2AC14, POLR2A, SUPV3L1, PPCS, GNB2, RBMX, NPM1, YPEL5, TBC1D3B,
H2BC7, MYBBP1A, COASY, DNAJC17, LONP1, EIF2S1, MRPS6, RBM8A, NUP214, TEX10, EFTUD2, HAUS5, AP2S1, DOHH, MBD3L2, CIAO2B, SF3A3, FAU, ITPK1, SNRNP25, CDCA8, RPN1, HCFC1, NCBP1, PPA2,
ATP5F1B, ATP6AP2, RPL13A, FPGS, PRPF19, THOC2, KTI12, COG3, PPP4R2, PYROXD1, WDR46, CHD7, HEATR1, ANAPC2, CDC27, IBA57, MRPL28, RPSA, THOC3, NDUFA11, ATP6V0B, SUPT5H, NDUFB11, NOP14, NAA15,
EIF2B1, AKIRIN2, MAD2L1, UNCX, TBCB, USO1, VHL, CCAR1, DPH3, EARS2, HECTD1, TRIM28, ANAPC5, GPS1, NRF1, MRPS26, MRPS34, PNKP, THAP11, METTL1, PSMC4, TBC1D3C, MTG2, GART, RPL7,
DDX21, RPTOR, NOTCH2NLA, TRNT1, RCL1, CCNF, NDUFA8, SRRT, GFI1, INTS9, KRR1, CIAO3, RPL37, RTF1, NUMA1, RPS6KA1, VPS13D, ARFRP1, ATP6V1B2, NOC4L, TRAPPC4, NDUFA13, YRDC, TAF3, ROMO1,
H4C11, H4C12, MRPL23, NVL, SUB1, MCM5, SARS1, ZPR1, METTL16, RPS13, BYSL, CHMP2A, CPSF2, POLR3K, FNTB, NUDT21, REXO1L1P, NAA10, DCAF1, HTATSF1, MARS1, HSPA9, CARS2, CCM2, SCO2,
ASH2L, DDX54, SART1, ABCF1, SYVN1, TFIP11, BANF1, AARS1, ATIC, PPP1R10, PCBP1, HDAC8, POLR1C, TSEN54, VMA22, ELAC2, HUWE1, H2AC20, SNRPE, NDUFC2-KCTD14, PRKDC, SYS1, DCTN5, RPS25, POLE,
PRPF18, SS18, SEL1L, TCP1, NGLY1, GEMIN4, LUC7L3, CYC1, SINHCAF, TEFM, BAZ2A, NUP133, CDIPT, H2BC13, DSCC1, KRI1, ALYREF, HIRA, UBE2M, PSTK, RBM39, ELP5, HAUS3, MRPL53, TTC1,
DIS3, EIF5A, POP5, RPS5, MED24, RABGGTB, VPS11, SCAF1, KANSL2, PFDN6, PGS1, TNPO1, EIF1AD, BRD9, NSMCE1, WDR18, CCT5, HMGCR, MRPL34, PPIE, ERCC3, GOLGA8J, POLR2F, RPL17, FASTKD5,
BUD31, SACM1L, TMEM258, EXOSC10, LTO1, RPS20, SNRPD3, DNAJA3, MRPS18C, NUP93, ZBTB17, TRAPPC8, TPX2, HSPA8, DDX39B, HMGB1, AHCY, RANGAP1, SLC20A1, MRGBP, CASP8AP2, NUP155, RPA3, NDUFC2, CAPZB,
PTBP1, TBC1D3F, CHORDC1, TOP2A, DUT, NCAPD3, H2BC4, MRPL46, DPF2, LSM2, TAFAZZIN, GTF3C4, COPB1, WDR75, CHMP6, HUS1, TOMM22, EIF3CL, MCMBP, MRPL37, ZMAT5, BCOR, H2BC15, SPDYE6, EXOSC1,
NSL1, WDR26, GINS3, DHX30, TADA2B, ELP3, GTF3A, NDUFV1, PSMB6, XPO5, COPS6, HNRNPH1, SPTLC1, URB2, WDR3, DHX9, GNL3, CSNK2B, IMPDH2, CCT8, POLR1F, POP7, TUBGCP5, UBE2I, EIF4A1,
NLE1, TINF2, GNL3L, POLG, POLR3E, NOL6, TIMM10, CHTF18, EIF3C, GTF2F2, MCAT, OIP5, EIF5B, SF1, CTPS1, GOLGA6L4, SLC7A6OS, EMC6, PGD, EXOSC2, MTOR, RNF40, MRPL38, OSGEP, EIF3K,
PNO1, RPA1, RPLP1, ORC6, RSL24D1, NCOR2, POLR3C, TBC1D3, ABCB7, UFD1, DDX1, RPAP1, GTF2B, TMEM147, USP17L21, NDUFS2, NSMCE4A, NUDCD3, EIF2AK4, CLNS1A, RPS2, CTU2, KATNB1, AGAP4, TWNK,
FAM50A, MASTL, PGM3, URB1, UQCRC1, RAD21, IARS2, PLK1, POLR2B, CPSF3, 729574, FAAP100, ISCA1, EXOSC7, TTC27, IRF8, PLK4, DHDDS, MEPCE, MRPL44, NBPF15, NDUFC1, EXOSC8, HSD17B12, ACTR5,
NFS1, DMAC1, VARS2, TUFM, HSCB, PDSS2, BTAF1, PPP1CB, MRPL39, SMC4, TMX2, FDX2, KIN, SNRNP70, SDHA, EIF2B4, H2BC12, LIG3, NASP, GEMIN5, MIPEP, SUPT6H, TAF10, ZC3H4, EIF2B2,
AGO2, TOP1, GCN1, KLF16, TRAPPC11, NDUFB8, SCAP, SNRPA1, KAT2A, ZMAT2, MRPS15, VMA21, DPY30, PNISR, SRSF5, TICRR, BCS1L, TUBG1, DDOST, MAT2A, RBM25, RPS12, SRP14, DDX52, COX10,
SRBD1, MICOS10, GLE1, GTF2H3, PWP2, RPLP2, CDS2, EXOSC3, NOL7, RPL34, SLC39A7, TXN2, DAXX, MRPL17, RBBP5, H2AC21, MMGT1, ATP6V0A2, NMD3, THOC7, EIF2S2, EPRS1, SETD2, ABT1, WDR25,
MED22, MED9, RPUSD4, CARS1, MRPL16, NAA30, DNAAF10, SPOUT1, TRIM52, ILF3, POLR1H, NUDT4, FBL, NDUFAB1, ZCRB1, AASDHPPT, MRPL21, PCYT1A, TPT1, TKT, SGF29, COA3, LENG8, DCAF15, BRD10,
POLR2E, CDC5L, RNF4, NUDC, PAM16, PSMD4, COX4I1, GPKOW, MRPL45, TMED10, MCM3AP, DR1, DHPS, DDB1, DNAJC11, EIF5AL1, COPA, GATB, VPS52, DNAJC9, MDM2, CLASRP, EIF2B3, PSMG4, PRC1,
E4F1, AFG3L2, PHB1, PMF1-BGLAP, ERH, POLE2, MOCS3, IGBP1, TXNDC17, TRAIP, DCTN2, GATC, NUBP2, RBM17, RFT1, ASF1B, WEE1, BCCIP, MRPL51, PCID2, BCL2, UBE2R2, GSPT1, PAFAH1B1, MLST8,
EMC4, SNRNP35, MBD3L4, MFAP1, PES1, SETD1B, ATXN10, UPF1, VPS16, WDR24, BIRC5, MCL1, RAD51, BRF2, IPO5, PWP1, PSMD1, GUK1, EIF3I, NUP85, TOB2, TAF8, H2BC3, NAPA, NGRN,
NIPBL, TAF13, TARS1, TEN1, GTF2H2C, SLC5A3, NIP7, SBDS, DDX10, EIF3L, VPS53, ZRSR2, MTG1, ZNG1A, LSM7, RPAIN, THOC1, RIC1, SETD1A, RTF2, VMA12, FARS2, NOPCHAP1, CFL1, H2BC5,
AATF, ACTL6A, MTPAP, KIF4A, PIK3CG, TRMT10C, CHD8, MAPKAP1, PSMD12, SAP30BP, NPIPB9, IPO13, YAE1, SRCAP, RABIF, ERCC1, AURKAIP1, CSH1, DIDO1, GINS4, RICTOR, TRIAP1, ACAD9, TARDBP, XRCC5,
BAZ1A, NDUFB10, PSMC2, CCDC43, WDR55, MED23, PPIA, VPS33A, ATR, BPTF, SRP9, ZMYND8, CBX3, CLSPN, DNAJA2, MRPL12, CLP1, INTS11, JDP2, KRTAP10-6, EHMT2, KARS1, VPS72, MRPS22, COX7C,
CWC15, WDR7, PGAM1, RCE1, EXOC2, CSTF1, PSMA6, UBE3D, DCPS, GAK, RARS2, TNPO3, ATF4, GTF3C1, HJURP, ATP6V1H, CHCHD3, CINP, COX5A, CRCP, MEAF6, MTHFD1, MBTPS2, SPTSSA, KDSR,
TBL3, DARS1, MMS19, PDRG1, NEDD1, HGS, SRSF3, MRPL58, GPN3, DDX20, SAP18, CCT7, CDC73, CHD1, FAM86B2, NDC80, CEPT1, INCENP, TIMM44, ALG14, CMTR1, ATMIN, NUP58, CDCA5, FDXR,
RNF168, DYNLL1, RPL24, TACC3, UPF2, MRPL14, BLTP2, UBE3C, CMIP, NOL11, CDC23, AFG2A, HDAC4, POLR3A, EBNA1BP2, ANAPC4, GNB1L, DCTN3, SHOX2, CEP192, CTDSPL2, EIPR1, UBA3, WTAP, RINT1,
GNL2, KANSL1, OXA1L, PSMA1, SLC25A32, DPH5, RPL19, MED15, RPP30, NSD3, SF3B1, PHF3, PSMA4, TBC1D3G, USP17L12, CDC6, DNAJC8, MBD3L3, TUBGCP6, GPX4, MAML1, RBM22, INO80, NDUFS8, MED18,
BAHCC1, RAE1, RIOK1, RPL31, SMARCB1, HNRNPM, SGO1, DIMT1, RPL4, NDUFAF7, GTF2H2C_2, NCAPG2, SEH1L, DYRK1A, H2BC9, MAD1L1, SAMM50, ZBTB10, IREB2, PSMG2, LIPT2, LSM11, CDC7, H3C2, RILPL2,
USP48, TUBA1B, LIN52, NAA50, PMPCB, MRPS10, NGDN, ATP1B3, CFAP20, NUFIP1, RPA2, TOX4, F8A1, F8A2, F8A3, H2AC16, PSMA3, TIMM22, AAMP, DDX41, ZBTB35, ANKLE2, CHD4, DNAH10, EHMT1,
CHAF1B, ELP4, GGA3, NPIPA7, NPIPA8, PARG, RYBP, NEFM, ANKRD49, DDX51, DLST, RACGAP1, SMG1, ATP6V1E1, SRP72, ACTR6, CHTF8, EP300, RHBG, RTCB, WARS1, GADD45GIP1, INTS1, PSMB2, AUP1,
NOP2, RIF1, KANSL3, PPM1D, PNN, RNPC3, CHMP7, ERCC6L, CENPI, H2AZ1, SMG5, EIF3A, PDE4DIP, PPA1, WDR36, CPAP, DDX28, FANCD2, LAD1, RHEB, YTHDF2, MPI, COX6B1, RRP12, WDR33,
PRKAB1, XRN2, GSS, FAM120A, MTRNR2L8, XAB2, ZC3H3, ATP6V0D1, PSMA2, SRRM1, U2SURP, POLRMT, NDUFAF5, ELOVL1, ERAL1, GTPBP6, MRPS14, TRIM73, MSTO1, NXF1, MRPL24, PHAX, TOMM40, TECR, HARS2,
ISCU, PARS2, CHERP, FCGR1BP, GTF3C2, SNAPC1, ABHD11, TNNT2, PIM3, SRSF10, CLPTM1, COG4, MRTFA, TAMM41, AURKB, ATP5MF-PTCD1, PTCD1, SRF, H2AC6, MAK16, MRPS35, AHR, ALG3, MED19, POLR1A,
WAPL, HYOU1, AP2M1, SDHD, WDR82, LIG1, NBPF10, RFC4, ANP32CP, FNBP4, PGGT1B, SRSF11, TFPT, UBE4B, SRPRA, TAF1, BRD8, CDC37, GEMIN8, SECISBP2, GTF2F1, PDHB, BUD13, GOLGA6A, TRAPPC5,
MCM4, TADA1, THOC6, DARS2, KIF23, PTPN23, MRPL33, PELI3, RARA, RNH1, SNRPA, LIAS, GOLGA8A, GTF2H4, RUMY2, CEP43, MRPS23, NUP205, SETDB1, ADRM1, COX15, PABPN1, SNU13, C19orf53, FOXD4L1,
GBF1, MRPL32, MED21, PDCD10, PI4KB, NSUN4, RAP2B, SNRPD2, SLU7, HTRA2, TBL1XR1, ALAS1, MIOS, NFE2L1, CSNK1A1, DTL, PDXK, TAF1C, TBC1D3H, MEF2D, CASC3, HNRNPK, ATP5MF, HOXA13, NBPF1,
GID8, PTDSS1, SRSF7, CEP131, RPE, PPP4R3B, PSMD7, CHEK1, EPC2, CCDC116, H2BC6, RPL35, YJU2, POP1, KMT2B, TENT4B, ADAT3, RMP24, GPHRB, SNAPC3, SPTBN5, FRAT1, HNRNPC, SETSIP, TTI2,
ATG9B, CUL1, DOT1L, SEPTIN7, ARID1A, RNMT, TOP3A, RPP14, URM1, MPC1, SF3B2, SSRP1, TRIM33, RPL36AL, RRN3, ATP5F1A, DNTTIP2, THOC5, ALG1, RPL7L1, TRNAU1AP, MTIF2, POT1, ILF2, RBX1,
PSMD13, RPUSD3, YBEY, ALG13, HAUS4, ALG11, MAPK1, FANCF, ICMT, NUCLEOLIN, TSEN2, PRUNE1, KNL1, CDK7, EXOC8, GTPBP8, 654348, GTPBP4, SLBP, WRAP53, ZWINT, AURKA, MON2, HSPA13, IPO9,
POLR2H, SKIC2, ZRANB1, NBPF14, COQ6, MIS18A, RPF2, VPS18, CDK2, NOC3L, UBA2, CCDC86, ELOA3P, ZNG1B, RGP1, CHMP4B, MRPS18A, BASP1, KAT7, STUB1, LCE1A, PBX2, MEX3C, RPL10A, PKMYT1,
UROD, AGPS, DNMT1, PALS2, ALG9, ANKRD33B, MRPL18, NOM1, NUS1, PRPF3, MBNL1, PMPCA, ELOA3BP, SLC35B1, COQ3, DHX8, FAHD2B, GADD45B, ELMO2, RFK, EIF4B, NCAPH, TMEM165, PHF1, MED27,
ATP6V1D, ICE1, RANBP1, CENPK, NCAPG, NPIPA5, GINS1, ORC3, CEBPZ, NUP37, ADAT2, GTF3C3, PEDS1, TRIR, RHOA, BRD4, PPP1R15A, COA7, TIMM50, GCSH, INTS5, NOP56, SKA3, TIPRL, HAUS8,
METTL17, TP53TG3, TP53TG3B, TP53TG3C, MRE11, CTC1, DPM3, GALNT6, GOLGA8B, SLC25A51, AHCYL1, DHX38, ELAVL1, NDUFS3, DDX3X, CNOT9, TAF5, CTU1, FAM157A, MVK, IKZF1, NPAT, AHCTF1, CHRNA2, PDHA1,
MRPL52, SMAD2, ARMC5, MCRS1, ARF6, FOXD4L4, COQ5, MTRF1L, TUBGCP3, GARS1, LETM1, RTN4IP1, WDR20, SNRPG, TRUB2, ZFR, PPP1R2, SNX15, TLK2, CCDC61, P3H3, MBD3L5, PATZ1, TERF1, KDM1A,
LMNA, MRPS5, RBM19, TBC1D17, ELOA3DP, WDR12, NCOA5, EMC2, ALDH18A1, CLEC11A, NAF1, ARCN1, BORA, NAA20, HNRNPL, HSPD1, NUF2, ISY1-RAB43, MAPK14, BMS1, MRPS2, SPCS3, SDHB, VEZT, MDC1,
UTP14A, NPIPB3, RNF103-CHMP3, YEATS2, SRRM2, H2BC17, PAF1, HINFP, MRPS24, PAGR1, ZCCHC8, CDCA3, FTSJ3, ACLY, MRPL15, SDE2, TMEM208, TTC4, KIAA1614, OGA, SMARCD2, TCOF1, CMYA5, SOD2, CREBBP,
HYPK, NBAS, RRP1, SURF6, ARPC4, GFM1, FLYWCH1, RAP1GDS1, FXR1, PPIAL4D, PPP1R35, PDCD11, RSBN1, TXNRD1, MCM6, ABHD16A, CARNMT1, CENPA, MEF2C, MRPL42, TOPBP1, ALG12, C1QBP, NUP107, PAICS,
AEBP2, ALAD, CSTF3, MTCH2, EMC3, CTR9, FEN1, PDE12, RMND1, TSFM, SNX27, RANBP9, PABIR1, MYH9, NDC1, RAD51C, SBNO1, ASXL2, COPZ1, CYB5B, DLAT, UTP11, ZNF644, DPH2, MRPL3,
PPP2R2A, GTF2H1, UBR4, FBXO41, ZFC3H1, NHP2, DMAP1, PSMB1, NUFIP2, SUPT7L, PPWD1, XRCC6, SCAF4, DLD, MALSU1, ARID3A, MRPL13, ORC1, COPG1, IK, LYST, NDUFS1, ZMIZ1, MED17, MRPL11,
RBP3, MAX, PRORP, MTHFD2, NDUFS5, H2AC15, TTYH1, WIPF3, CDAN1, CDK4, DPH3P1, TOMM20, B3GLCT, SKA1, SLC25A26, BICRAL, GNAS, GTF3C5, OAZ1, PRPF40B, SLC3A2, THAP12, ALS2CL, CENPC, NDUFAF8,
DDX55, IPO11, DDX47, FBXO5, SPDYE2, SPDYE2B, TRIM47, NUTF2, VPS29, RMP64, CASKIN2, SYF2, PSMC1, MMS22L, TBCD, TLE3, SLC4A1, AGAP7P, COX11, CTCF, OSBP, POLD3, MBD6, NOL12, COPS5,
LEO1, RRP9, DDX42, GOSR2, ACTR2, NOL8, PRMT7, GPI, KRTCAP2, MTREX, SON, LIPT1, PDAP1, RBBP6, ZNF830, DNASE2, GPATCH1, ISY1, KMT5A, EEF1E1, CRELD1, FOXA3, VPS36, CHD2, NDUFB7,
JADE2, RPS21, CHD3, GGTLC2, USP17L19, AK6, CACNA1A, RPL27, TRMT5, GOLGA8R, SLC31A1, ERCC4, BRD7, DDX11, LARS1, MRM2, EIF3E, HMGCS1, RNF19A, WDR70, LIAT1, SNRNP27, PIAS4, CTAGE4, IGF1R,
NBPF12, PABPC1, PRCC, SUDS3, ARID4B, RGPD5, RGPD6, SYMPK, TIMM23, CNOT4, VRK1, POTEE, AXIN1, CPLX3, ADAM15, COX20, PPM1E, PHLDB3, ZNF219, CCDC59, TRIM74, AP3D1, PI4KA, PRAMEF17, ANP32E,
PIK3C3, ATP1A2, ATPAF2, AZIN1, NCBP3, NOL9, WAC, FSTL3, ZNF316, CPSF4, H2BC26, GID4, MATR3, XRCC2, BRCA2, BICRA, MICOS13, CDK5RAP2, MAGOHB, MED20, MRPS21, NFYA, COX19, FBXL19, TIMM29,
CALR, CUL7, ZNF317, ZNF445, CASTOR2, CNBP, SART3, TP53INP2, AGAP9, PLRG1, CANT1, KIAA2013, SNIP1, NIFK, COA6, VPS39, MED8, MRPL50, RSPH4A, ABCE1, CANX, KIFC2, RPAP2, UXT, DNAJA1,
REXO1, SCO1, ATP2B1, DOCK2, EXOSC5, PLCXD1, ELOB, LSM4, RPN2, ACVR2B, BCL7C, CABIN1, CDC42EP4, ATAD5, DRAP1, NMT1, THG1L, TIMM13, DHRSX, GMPS, UTP25, PFDN2, PHF20, SSTR3, METTL14,
CTAGE9, NOP10, BRF1, SOX12, CCDC71L, ELP1, RNASEK, SF3B4, HSF1, MRPL48, RPL28, CNGB1, DHX36, FER1L5, HS3ST4, RIOK2, SCGB1C1, KBTBD11, TRIP12, INO80D, SPATA31A7, SPRTN, ACTG1, DLX6, PPAN,
PPAN-P2RY11, DHX35, LSM6, UQCRFS1, UTP15, CACTIN, STAG2, PNPT1, HDLBP, SEC16A, IQCE, ANKRD11, POP4, SMARCA4, ATP2C1, PPP2R3C, DISP2, EIF3M, COG7, METAP2, COX18, DBNL, HAUS2, IMP4, UBE2H,
AGAP6, KMT2C, PSMD8, SRGAP2B, SRGAP2C, MCM10, MTBP, ZNF646, CTDSP1, GET1, INTS4, OGFR, TRAPPC3, C6orf47, RAVER1, FUT4, SORCS3, OXCT1, RAD1, KDM8, MOB4, MTFMT, DNAJB2, DHX16, RUMY1,
TMED2, WDR5, CNPY2, EFR3A, S100B, UPK3BL1, H3-5, POLD1, CCDC183, SNRPC, UNC45A, USP36, SSBP4, RUMY4, MFN2, WIZ, FOXD4L5, SIN3A, SUGT1, ADAP1, CAPN9, CENPH, GOLGA6D, GTF2E1, ADGRE3,
PCGF3, ARMCX6, YLPM1, ACD, SDK2, SHE, DDIT3, MRPL55, NUBPL, CD177, GOLGA8M, IGSF9, POLE3, TSR1, CCDC47, EXOC7, R3HCC1, PPP1R7, SKA2, ZFP64, ASCC3, NSF, HASPIN, MUS81, ZFAND2B,
HAUS1, PDPK1, RLF, C7orf25, EXOSC9, NPIPA3, TADA3, ZNF771, GP1BA, MAGOH, MCOLN1, VRTN, CDK13, DDX5, ORAI3, ATP5MG, CATSPER3, H2AB2, H2AB3, NELFA, VPS45, TRMT6, ASTN1, CAB39, EHBP1L1,
FLI1, MEGF8, RNF121, CWF19L2, FOXD4, EFCC1, ESRRA, PRMT6, RSL1D1, SLC25A20, AMDHD1, API5, PSMC6, RTTN, MAST3, SAAL1, SLC67A1, ATRIP, CFDP1, SALL2, SNF8, C9orf78, DPM1, GPN1, OXSM,
RAD17, SNRNP40, TMEM63A, TUBD1, DMAC2, C8orf33, CNOT1, ELP2, ZNF486, LMX1B, PABPC4, PLCB2, GAR1, PLAG1, RAC1, ANKRD40, BMPR2, MED7, KLHL11, NDUFAF1
